Set: CPC012 A375 6H-BRD-K95760042-10.0
Species: Homo sapiens
Database: Enrichr library LINCS L1000 Chem Pert
Set type: genes differentially expressed after treatment with a drug or compound
Resource: https://clue.io/

Up-regulated or higher (22):
- ZXDB (zinc finger X-linked duplicated B)
- RPA1 (replication protein A1)
- ANK2 (ankyrin 2)
- C6orf62 (chromosome 6 open reading frame 62)
- EDA2R (ectodysplasin A2 receptor)
- ZNHIT6 (zinc finger HIT-type containing 6)
- ZNHIT3 (zinc finger HIT-type containing 3)
- ZNHIT2 (zinc finger HIT-type containing 2)
- HEMK1 (HemK methyltransferase 1, mitochondrial release factors N(5)-glutamine)
- WNT7A (Wnt family member 7A)
- ZNF783 (zinc finger protein 783)
- PLXDC1 (plexin domain containing 1)
- ECHDC1 (ethylmalonyl-CoA decarboxylase 1)
- ZNF79 (zinc finger protein 79)
- CD320 (CD320 molecule)
- H2BC8 (H2B clustered histone 8)
- WSB2 (WD repeat and SOCS box containing 2)
- SOX11 (SRY-box transcription factor 11)
- PKLR (pyruvate kinase L/R)
- CD47 (CD47 molecule)
- ABCC3 (ATP binding cassette subfamily C member 3)
- LSM14A (LSM14A mRNA processing body assembly factor)

Down-regulated or lower (11):
- AGK (acylglycerol kinase)
- ATXN1 (ataxin 1)
- BBIP1 (BBSome interacting protein 1)
- BCAT2 (branched chain amino acid transaminase 2)
- IGFBP1 (insulin like growth factor binding protein 1)
- MELK (maternal embryonic leucine zipper kinase)
- PCLAF (PCNA clamp associated factor)
- PIN1P1 (peptidylprolyl cis/trans isomerase, NIMA-interacting 1 pseudogene 1)
- PPWD1 (peptidylprolyl isomerase domain and WD repeat containing 1)
- SRCAP (Snf2 related CREBBP activator protein)
- ZNF329 (zinc finger protein 329)
